Set: MGS1503 Murine ventricle transverse aortic constriction Gata4 heterozygotes v WT GSE5500
Species: Mus musculus
Database: Enrichr library SysMyo Muscle Gene Sets
Study: GSE5500
Set type: genes differentially expressed in disease samples or models against controls
Resource: http://sys-myo.rhcloud.com/

Up-regulated or higher (204):
1110002E22Rik, 1500009L16Rik, 1700025G04Rik, 2310002L09Rik, Acot9, Acta1, Acta2, Adamts2, Adcy7, Ahnak2, Ak4, Akip1, Alpk3, Amot, Ankrd2, Aox1, Ap1s2, Apod, Atp13a3, Atp1b1, Atp9a, Bace2, Bcl2, Bcl6, Bdh1,
Bex1, Bgn, Bloc1s6, Calhm5, Camta1, Capg, Capn2, Casp12, Cavin3, Ccdc68, Ccn1, Ccn2, Ccn5, Cilp, Ckap4, Cnksr1, Col4a5, Col6a2, Col8a1, Comt, Comtd1, Cox19, Crlf1, Ddah1, Des,
Dhx32, Dio2, Dipk2a, Dnaja4, Dusp26, Dusp3, Dync1li1, Efemp2, Egln3, Enah, Enpp1, F2r, Fam124a, Fam162a, Fam20c, Fam81a, Fap, Fat1, Fgf6, Fgl2, Fhl1, Fibin, Flnc, Fstl3, Gars1,
Gask1b, Gdf15, Gm13889, Gpx8, Gsto1, Gyg1, Haus8, Hbegf, Heatr5a, Hsp25-ps1, Hspa1l, Hspb8, Iah1, Dap, Id4, Igf1, Igsf1, Itga9, Itgb5, Itgbl1, Kif26b, Klhl40, Lman1l, Lmcd1, Loxl1,
Loxl2, Loxl3, Lrrcc1, Ltbp2, Maff, Mafk, Mapk4, Med14, Memo1, Meox1, Mfap2, Mfap4, Mfap5, Mgp, Mgst1, Mllt11, Mllt3, Mpdz, Mvp, Mxra7, Myh10, Myh7, Myot, Neb, Nkd2,
Nmrk2, Nppb, Npr3, Nuak1, Nudt18, Otulin, P2rx5, P3h2, P4ha1, Pacsin1, Parp3, Pcolce, Pfkp, Phlda1, Phlda3, Pla2g4a, Plcxd2, Plet1os, Popdc3, Ppip5k1, Ppm1b, Ppm1e, Prkab2, Pkd2, Prmt2,
Pter, Ptpn21, Pwwp3b, R3hcc1, Rbp1, Rcan1, Rexo2, Rnf115, Rrp12, Rtn4, Scn1b, Sdc4, Sema3b, Sema3c, Serf2, Serpinf1, Sertad4, Sh3bgr, Shisa4, Slc1a1, Slc22a4, Slc25a36, Slc2a1, Snap91, Spcs3,
Spsb4, Srpx2, Supt16, Svep1, Synm, Synpo2, Synpo2l, Tenm3, Tgfb2, Tgfb3, Tgm2, Thbs4, Tmbim1, Tmem184c, Tmem38b, Tmem62, Tpm2, Tril, Trim47, Tspo, Tubb2a, Ubxn1, Uchl1, Uck2, Ugp2,
Usp16, Usp47, Zc2hc1a, Zmat3
